Organism: Homo sapiens
Source: Enrichr library L1000 Kinase and GPCR Perturbations
Set type: genes differentially expressed after knockdown, knockout, mutation or overexpression of the named gene
Resource: https://clue.io/

Up-regulated or higher (300):
ABCB4, ABCC9, ABHD8, ACAP2, ACTR1B, ADAM18, ADAM22, ADRA1D, ADRB1, AKAP5, AKAP6, ANKRD26, AOC2, AP4E1, ARHGAP28, ARHGEF12, ARMC9, ASCC2, ASIC3, ATF7, ATP11A, ATP2B3, BBLN, BMP3, BRF1,
C22orf46P, C2CD2L, C2orf68, C5AR2, CAPN10, CCDC102B, CCDC33, CCNF, CD320, CD33, CDH8, CDK16, CDK3, CDKN2A-AS1, CHERP, CHIA, CHRM5, CHRNB3, CHRND, CLBA1, CLDN11, CMA1, CRHR2, CRYGA, CRYGB,
CYLC2, CYP19A1, DCC, DDX11, DELEC1, DGKQ, DIAPH2-AS1, DLGAP1, DLX4, DNAAF8, DNAH2, DOCK5, DOT1L, DR1, DRD3, EDA2R, EFNA2, EPB41, ERBB3, ERICH1, ETV2, F2RL2, FAM186A, FAT1, FBXW10B,
FER1L4, FGF3, FGFR2, FMO6P, FOXD2, FOXD3, FOXO4, FRMPD1, FZD9, GABRQ, GCM1, GEMIN7, GFRA2, GIT2, GJA5, GLRA1, GOLGA2P5, GPLD1, GPR135, GPR31, GPR50, GPR85, GSG1, GUCA1B, GUCY1B2,
H3-4, HAAO, HCN4, HCRTR1, HDLBP, HECW1, HMGB1, HOXB8, HOXD10, HOXD9, HR44, HTR1B, HTR3B, HTR4, HTR6, HTR7P1, IDUA, IFNA7, IGF2BP2, IGHG1, IL22, INTS15, ITGB1, JAG2, JAK3,
KAZALD1, KCNAB3, KCNE1, KCNQ3, KCNQ4, KEAP1, KLHL29, KLK14, KNL1, KRT12, KRT19P2, KRT37, KRT38, KRTAP1-3, LHX6, LINC00588, LMX1B, LOC100093698, LOC100129648, LOC100130331, LOC100131298, LOC100131825, LOC100505870, LOC100507424, LOC441601,
LOC51145, LRRN2, LRTM1, LYZL6, MAGEC2, MAGEC3, MANBA, MAST2, MBL1P, MC3R, MCF2L-AS1, MCRS1, MED12, MGAT5, MMP27, MOS, MRE11, MUSK, MYF5, MYO7B, NACA, NCLN, NCR1, NDOR1, NEUROG3,
NF2, NFKB2, NKX2-8, NOL12, NR2C2, NRG2, NTN1, OCM2, ONECUT2, OR1G1, OR2F2, PAK5, PAX7, PBRM1, PCDH11X, PCDHA6, PDZD7, PI4KB, PITPNM3, PLEKHH3, PMS2P4, POLG, POLR2A, POM121L9P, POU6F1,
PPARG, PRAMEF11, PRDM16, PRDM5, PRKAG2, PSG11, PSG7, PSMG2, PSORS1C1, PTGER3, PTPN21, R3HDM1, RABGGTA, RAP1GAP, RAPSN, RBM26, RPL19, RPL23A, RPL27, RPL37, RPL5, RPL7, RPL9, RPS3A, RPS6,
RPS7, RTEL1, RUNX2, RXFP3, S100A4, SAGE1, SCN5A, SEC14L3, SH2B1, SLC14A2, SLC49A3, SLC9A3, SLCO5A1, SLIT3, SMG6, SMG7-AS1, SMPD2, SNAPC5, SPG7, SPO11, SSX3, SSX5, SYN3, SYNGR1, TAF4,
TBKBP1, TBX5, TDRD3, TEC, TEF, TEX13A, TEX28, TEX41, THRA, TIAL1, TLL2, TMEM39A, TNFSF11, TNKS, TPT1, TRAK1, TRAPPC12, TRGV5, TRMT2A, TRMU, TRPC3, TRPC6, TSKS, TSSK1B, TSSK2,
UBXN6, UPK2, USP22, VENTXP1, VILL, VPS53, WIF1, WNT6, WRNIP1, XCR1, YJU2, YY1, ZCCHC14, ZFYVE26, ZMYM3, ZNF142, ZNF208, ZNF280B, ZNF335, ZNF384, ZNF41, ZNF550, ZNF771, ZXDB, ZZEF1

Down-regulated or lower (300):
IBA57, IKZF2, KAT6A, GLP1R, PPP2R5D, HNF1A, CCT6B, ST7L, KLHL20, PCDHGB5, NKX3-1, TAL1, RBBP9, BMPR2, LIMS2, ZNF79, SLC25A14, CAPN2, ROBO4, MAPK8IP1, CPN1, ROM1, HNRNPA0, NPHP1, ZBTB6,
MYCT1, ZDHHC17, IL12RB2, DERA, MADCAM1, CYP2R1, RNF14, NME1, UBE2D2, CADM4, PRKAR2A, SHC3, ADRA2B, CRCP, MARCHF6, HTR1D, ADAMTSL4, PRPSAP2, TMCO1, SYNJ2, CRACDL, ATF6B, LIMK1, SYT12, U2AF2,
WDR76, GRTP1, ZNF24, PKLR, ZCCHC4, BIN3-IT1, UEVLD, ZNF3, CAMSAP1, CYP20A1, HDAC3, AVL9, SLC39A9, OPA3, CDKN2B, TNPO2, MAPK7, CYP2C19, E2F1, EXOG, CCL24, FAM66D, IVD, RGS12, RBPJL,
RPA1, TRAF6, FBXO21, ADCYAP1R1, PML, GPATCH4, ABCB6, PIN1P1, ARID4B, PDLIM4, STRN, RAB35, NCBP1, TRPM6, AMACR, PRDM13, MAP3K2, PDGFB, CSTF2T, TADA2A, TTC22, PCDHA10, POU3F4, BICDL1, RORB,
HSPA4, ERI3, NADK, AAGAB, SMNDC1, ESRRB, SCIN, LSM5, OR2H2, BCAP29, ZNF609, SMAD5, AP3B1, ZNF174, ORC5, PFKFB4, ALAS1, BIRC5, B9D1, PDK3, PTCD2, DRAP1, GALK2, PEX10, ZKSCAN5,
DNAJC16, CLCN4, TOX4, OCLM, MBTPS2, PSME4, RPL23AP53, C10orf88, L2HGDH, CPSF4, ZNF224, PGPEP1, SLC2A8, LOC646934, HBP1, CDC25A, TRIM68, PREX2, AP4M1, LYRM2, SCRN3, GNL3L, DOK2, DOCK9, ALKBH4,
GFOD2, LSM14B, RNF121, HNF4A, DUX4L8, SMURF1, MAFK, SLC11A1, MRPS12, BCKDHB, MFNG, LRAT, ZNF343, MEF2D, OTUD7B, APP, BLTP3B, FICD, PART1, RHEB, NGDN, SORBS1, RAD50, PSMB2, KPNA1,
EXOSC2, CDC25C, TAF9B, BNIP3, PPARD, PEAK1, CPLX2, GPR75, ZNF639, BTRC, FUT2, IL36RN, IDS, FKBP4, FRK, PSMD13, GART, SORD, DDX51, KLRG1, LILRA3, SLC35E1, ASMT, EMC1, DYNC1LI2,
ANKHD1, KLF17P1, MTOR, ZNF235, CHRNA10, TSR2, SOX30, NPEPPS, RAB6A, TP63, SMAP1, TEDAR, CANT1, RALGAPA1, CSNK1G1, SLC12A3, DLD, CCDC30, R3HCC1L, STRN3, TES, CYP2A7P1, H2AC15, ADAM17, MSH3,
IGLV6-57, MACF1, C8ORF60, ZNF480, RASA1, OVOL1, RIF1, SOAT2, NAA40, DCAF7, MEST, SOS2, CDK9, SCYL2, DPY19L1, PPP5C, PAWR, COPA, DSC2, SPAG9, DISC1, TMC7, SDHAF3, MED20, COPS6,
STX12, EPB41L5, MOCS3, ULK2, GNL3LP1, ERP44, POTEKP, OR1F2P, CEP41, RNF146, COPE, TBL1Y, MIR9-1HG, GOSR2, HMGCL, SQSTM1, DNAJA4, LMO1, DUS4L, GOLGA6A, ATXN7L1, TNFSF18, PCYT1A, SLCO2B1, NFATC2IP,
EMSY, ZSCAN2, GLI2, RAB40C, SAMD4B, IRF4, RFX3, NHERF4, ZNF197, EML2, MTF1, KLK15, DSTNP2, UBTD1, METTL16, PSMC3IP, ZNF221, ZFPL1, KLHL4, PRORP, KIR2DL1, DHODH, NPHS1, CASP9, BBS7

Set: PBK knockdown 96h HCC515
